Organism: Homo sapiens
Source: Enrichr library LINCS L1000 Chem Pert
Set type: genes differentially expressed after treatment with a drug or compound
Resource: https://clue.io/

Up-regulated or higher (129):
HLTF, CACNA1I, MTCL1, PCNA, ESR1, AP1M2, FRS2, ALDH6A1, INTS9, PRPF4, CCHCR1, GUF1, PRKAA2, FASTKD5, BMAL1, EXT1, ATP6V0A2, CMAS, CD63, COPS8, CCNC, PHKA1, AGPAT3, BTF3P11, ASAP2,
CPSF4, HEBP1, GZMK, ERG28, MAP7, TJAP1, TBC1D1, GRIN1, NUDT9, PDE4DIP, OXSM, PIP4K2A, NUDT2, KAT8, GAA, AHR, OGT, IDH3A, P2RY2, CPD, DTNA, EP300, DCAF11, COPS7B, NUP214,
PPIC, ACSF2, CCND2, CYP2W1, PCMT1, CDC14A, HUNK, HUS1, CCKAR, ULBP1, PWP1, ABHD6, DENND2D, CLN3, MIA2, CREB3L1, CAPG, ASCL1, ADAP1, CUL4B, CD81, DEFB1, BTG1, ATG9A, YRDC,
RBCK1, GCLC, C2CD5, HRC, ENDOU, AAGAB, CAPZA2, NOX1, TAF4, IL6ST, PLCE1, ATXN10, IPO9, IGF1R, USP15, NR3C1, GPR75, CCDC85B, APOA1, BAHCC1, CYP2E1, GRK6, ITGB1BP1, C6orf62, CRBN,
BAX, ACTL7A, CASKIN2, DCAF6, TNFAIP8, IDUA, CFAP68, CCDC22, ANKRD12, ASB4, MLEC, P2RY14, CA3, GRID2, AIMP1, ITCH, CREB1, TCEAL4, NPAS2, IFT74, CEP76, KBTBD2, HAVCR1, KLHL9, HLF,
AFF1, FBXO21, SLC25A13, IL5RA

Down-regulated or lower (95):
ACADL CNOT8 MELK HHEX DAO DPP6 CYP3A43 CLTB CLDN7 ATP2A3 ARRB2 CSRNP2 ADGRB1 CHAT CRYZL1 NIPSNAP2 ESRRA TNIP1 APOO CSRP2 CPNE6 XBP1 GM2A PLK1 HSPH1
DEPDC5 KCNK7 ABLIM1 EML3 ARL6IP4 IKBKB ETV6 HSPA13 LOC100499177 FGFR2 BHLHE40 ASGR2 ADCY2 SESN1 HDAC6 COL8A1 CES2 ANO10 SNTB2 PRY OGFRL1 ARL4C CSPP1 AMT AMACR
ASMT IL22RA1 AZI2 NOTCH1 CCDC85C AQP1 BAHD1 HCG4 ZNF862 CNPY2 ATXN7L1 COBLL1 GABRA4 CACNB1 IL1R1 AMZ2 EHD1 BRCA1 BRCA2 BCLAF1 ARMC9 ADPRH FOXA2 HGF IGHM
DOCK2 ASAP3 HSD17B12 APOC4 GPD2 CCNF CNOT3 CIB2 KCNF1 CCDC91 ATRX ARHGAP35 FANCI H3C12 SMNDC1 ITGB5 KAT7 DCTN5 EXOC6B GATA3

Gene set: CPC006 U937 6H-bms-536924-11.1
